Organism: Homo sapiens
Source: Enrichr library LINCS L1000 Chem Pert
Set type: genes differentially expressed after treatment with a drug or compound
Resource: https://clue.io/

Up-regulated or higher (65):
SPPL2B, SMARCC1, IFT122, RPL31, STUM, ULK2, EML4, MAP3K4, DECR2, TBC1D9B, SQLE, ZNF862, NRG1, ATP6V0A2, CCL5, DUSP1, C1QA, HES2, SRC, NOL7, LAMB4, CD47, GTF2E2, EHMT1, SLC26A1,
DHRS12, ATP6V1D, HERC6, GRM8, MISP, ANGEL2, RREB1, SLC29A1, CALU, INTS3, TMT1A, PODXL, PLXDC1, OPRM1, CCNF, GLO1, SLC38A6, USP22, NPR2, PSME1, NUP62, RFX1, HOXC10, POLR3F, RNASEH2A,
ASAP3, NFIB, PLXNA1, SOX11, PLP2, NQO2, ACSF2, ASCL1, COL10A1, RFPL2, CNOT1, PODNL1, SLC25A5, DSC3, PLEKHJ1

Down-regulated or lower (96):
- ACOT7 (acyl-CoA thioesterase 7)
- ACOX3 (acyl-CoA oxidase 3, pristanoyl)
- ADAMTS8 (ADAM metallopeptidase with thrombospondin type 1 motif 8)
- ADH5 (alcohol dehydrogenase 5 (class III), chi polypeptide)
- ADRA1A (adrenoceptor alpha 1A)
- AGL (amylo-alpha-1,6-glucosidase and 4-alpha-glucanotransferase)
- ANKMY1 (ankyrin repeat and MYND domain containing 1)
- ANXA11 (annexin A11)
- ANXA7 (annexin A7)
- AOX1 (aldehyde oxidase 1)
- APEH (acylaminoacyl-peptide hydrolase)
- ARHGAP33 (Rho GTPase activating protein 33)
- ASPN (asporin)
- ATG4B (autophagy related 4B cysteine peptidase)
- ATOSB (atos homolog B)
- ATP9B (ATPase phospholipid transporting 9B)
- ATXN10 (ataxin 10)
- AUP1 (AUP1 lipid droplet regulating VLDL assembly factor)
- BAZ2A (bromodomain adjacent to zinc finger domain 2A)
- BEX4 (brain expressed X-linked 4)
- BLNK (B cell linker)
- BLOC1S1 (biogenesis of lysosomal organelles complex 1 subunit 1)
- BMP3 (bone morphogenetic protein 3)
- BSPRY (B-box and SPRY domain containing)
- BTK (Bruton tyrosine kinase)
- BUB1 (BUB1 mitotic checkpoint serine/threonine kinase)
- C6 (complement C6)
- CACNG4 (calcium voltage-gated channel auxiliary subunit gamma 4)
- CACYBP (calcyclin binding protein)
- CBFA2T2 (CBFA2/RUNX1 partner transcriptional co-repressor 2)
- CDC16 (cell division cycle 16)
- CFAP68 (cilia and flagella associated protein 68)
- COLGALT2 (collagen beta(1-O)galactosyltransferase 2)
- CORO1A (coronin 1A)
- CREB3L1 (cAMP responsive element binding protein 3 like 1)
- CXCR4 (C-X-C motif chemokine receptor 4)
- CYP4A11 (cytochrome P450 family 4 subfamily A member 11)
- DICER1 (dicer 1, ribonuclease III)
- DNASE2 (deoxyribonuclease 2, lysosomal)
- DPYSL4 (dihydropyrimidinase like 4)
- DRAM1 (DNA damage regulated autophagy modulator 1)
- DRAP1 (DR1 associated protein 1)
- EIF4E2 (eukaryotic translation initiation factor 4E family member 2)
- ERAP1 (endoplasmic reticulum aminopeptidase 1)
- GABBR1 (gamma-aminobutyric acid type B receptor subunit 1)
- GAPDH (glyceraldehyde-3-phosphate dehydrogenase)
- GNPDA1 (glucosamine-6-phosphate deaminase 1)
- HBB (hemoglobin subunit beta)
- HESX1 (HESX homeobox 1)
- HLA-DRA (major histocompatibility complex, class II, DR alpha)
- HLF (HLF transcription factor, PAR bZIP family member)
- HLTF (helicase like transcription factor)
- HNRNPA3 (heterogeneous nuclear ribonucleoprotein A3)
- HTATSF1 (HIV-1 Tat specific factor 1)
- HUNK (hormonally up-regulated Neu-associated kinase)
- IL16 (interleukin 16)
- IL21R (interleukin 21 receptor)
- IL22RA1 (interleukin 22 receptor subunit alpha 1)
- INTS9 (integrator complex subunit 9)
- IPO13 (importin 13)
- ITGA2B (integrin subunit alpha 2b)
- ITGA5 (integrin subunit alpha 5)
- ITGA6 (integrin subunit alpha 6)
- ITGB2 (integrin subunit beta 2)
- KCNJ16 (potassium inwardly rectifying channel subfamily J member 16)
- KIF17 (kinesin family member 17)
- KIF18B (kinesin family member 18B)
- KRT10 (keratin 10)
- KRT19P2 (keratin 19 pseudogene 2)
- LDAH (lipid droplet associated hydrolase)
- LYRM1 (LYR motif containing 1)
- METRN (meteorin, glial cell differentiation regulator)
- MOG (myelin oligodendrocyte glycoprotein)
- NAXD (NAD(P)HX dehydratase)
- NCR1 (natural cytotoxicity triggering receptor 1)
- NREP (neuronal regeneration related protein)
- NRF1 (nuclear respiratory factor 1)
- NUP133 (nucleoporin 133)
- OR10J1 (olfactory receptor family 10 subfamily J member 1)
- OXA1L (OXA1L mitochondrial inner membrane insertase)
- P2RY13 (purinergic receptor P2Y13)
- PNLIPRP2 (pancreatic lipase related protein 2 (gene/pseudogene))
- PPFIBP2 (PPFIB scaffold protein 2)
- PTGES (prostaglandin E synthase)
- PWP1 (PWP1 homolog, endonuclein)
- RPA2 (replication protein A2)
- SGCB (sarcoglycan beta)
- SHTN1 (shootin 1)
- SLC5A6 (solute carrier family 5 member 6)
- TCF12 (transcription factor 12)
- UBE3B (ubiquitin protein ligase E3B)
- ZNF783 (zinc finger protein 783)
- ZNHIT2 (zinc finger HIT-type containing 2)
- ZWILCH (zwilch kinetochore protein)
- ZWINT (ZW10 interacting kinetochore protein)
- ZXDC (ZXD family zinc finger C)

Set: CPC015 PHH 24H-rk-682-10.0
